Organism: Homo sapiens
Source: Enrichr library LINCS L1000 Chem Pert
Set type: genes differentially expressed after treatment with a drug or compound
Resource: https://clue.io/

Up-regulated or higher (49):
ADAP1, ADCY9, ADH5, ALMS1, AMDHD2, APBA1, APOA1, ARFIP1, ARID4B, ARID5B, ARMC6, ASB4, ASMT, CAPZA2, CCL22, CYP1A2, CYP51A1, DUSP14, DYNC1LI2, DYNLT3, EHD2, EPS15, FBXL12, FRZB, G6PC2,
HDC, HEXB, HTR5A, IFT81, IGKC, ITGA8, KLHL27, LGI1, MYO1F, NRP1, PCCB, PCM1, PKLR, REEP4, SIRT3, SLC14A2, STAC, TAPBPL, TRIM13, TRMT5, WNT7A, WSB2, XPNPEP2, ZBTB3

Down-regulated or lower (44):
ACSBG1 AKT1 ANGPT2 ANKRA2 APEH AQP1 ARHGAP25 ARL3 ARRB2 ATN1 ATP9B ATXN10 B3GALT2 BPESC1 BTD CAT CCND1 CDKN2D CEP135 CHRNG CIB2 CLN8 CPNE6 CRHR1 CTRB2
CYP4A11 EHD1 ENPP1 EPHB1 FRMD4B GAPDH GRID2 H2BC8 KAT7 KCNJ5 LEPR LOC644450 NFIB PRY PTPRF RASA1 RECK STAMBP ZNF821

Gene set: CPC005 A375 24H-triamcinolone acetonide-10.0
